Organism: Homo sapiens
Source: Enrichr library RNAseq Automatic GEO Signatures Human
Set type: genes differentially expressed between conditions of a GEO RNA-seq study

Up-regulated or higher (250):
MYO15A REX1BD DEXI AOC3 RP11-15G8.1 INAFM1 SNX15 MUC20 COLEC11 ITGAX PQBP1 ZDHHC16 GPR75-ASB3 FADS6 STK11 SKOR1 PMFBP1 RP11-552F3.12 LA16C-431H6.6 GMPR NSFP1 NR1D1 RP11-231C14.4 CNTNAP3P2 NMUR1
H2AC8 PPP2R3B GCOM1 NTMT1 RP11-2C24.9 AP000304.12 ULK4P2 CLEC11A ACOT8 RP1-130H16.18 RTL8A SLC31A2 SCGB2B2 CTD-3074O7.11 KCNG4 POLR1G BORCS8 GGA1 COX19 SLC25A33 DOK1 AL513122.2 JAKMIP3 SPDYE10 DNAJC28
SEC14L5 RP11-697E2.7 GS1-124K5.10 ZNRF2P1 POP7 ZNF524 LIMD2 PPAN-P2RY11 RP11-468E2.2 RPS27P25 TECRL POMGNT2 NOS3 MIF CPTP ZNF653 TTC6 TP53I13 TMEM139 CTD-3092A11.1 FAM20A ALG1L6P SLC7A10 C6orf136 AC006014.8
MAMDC4 ASLP1 CDC34 UGT3A2 RP11-345P4.6 MPST DUSP23 TNK2 RP11-468E2.4 AKT1S1 ADCY10P1 TIMM29 PPP1R35 AC092651.1 YJU2 TRIOBP RHBDL1 TTC38 VPS37C EMC10 ACOT7 INPP5E DEF6 CDK11A PTMAP1
KTI12 NOSIP TRIM74 MRM1 LEKR1 MTRNR2L10 MED19 ZFP91-CNTF MROH7 MCRIP1 MRPL23 TEX56P JAG2 GLRX5 RLN2 TMEM160 ACTL10 PCDHA14 CCDC61 ST3GAL2 FOXO6 EIF3CL TADA2B EVX1 MEX3D
ARIH2OS GNB2 TUBB2BP1 ZNF530 MGAT1 CTD-2026D20.3 RAD23A GUSBP3 GRPR NFKBIB UQCC3 SMURF2P1 AKNAD1 ADO SNORC TRIM11 RPS10-NUDT3 SLC37A2 GP1BB RGR NIBAN3 CEP164P1 CNIH3 SCN4B CFAP157
STARD10 ABCG4 TBX1 RPS2P46 H2BC26 ADPRS C8orf82 ANO9 RPSAP52 CTD-3138B18.4 CDHR5 CYB561D1 TPGS1 ZNF580 CHAD CTU1 GOLGA8T IRAK2 SLC51A RP11-75L1.2 LAT2 PMEPA1 BCL7C LAX1 CRACR2B
LBHD1 FAM120A2P IFI27 GAS2L1 PCDHB11 RP11-474G23.1 SSBP4 AC026348.1 MUS81 PIK3R5 SLC7A5P2 RPP38 PALM2AKAP2 RP11-1305N21.3 SOD3 ARRDC1 SP110 CHRNA10 KLC2 PGP EAF2 EBPL FAHD2B SLC19A3 TSSC4
ADAT3 GOLGA6L22 ZNF596 EIF1AXP1 CDK9 SSNA1 PIERCE2 H2AC20 WTIP RP11-113I24.1 AKIRIN2 LRRC74B MAGIX ALG1L2 ZNF771 RP11-561B11.2 C19orf81 ETFBKMT KLF16 MYH3 BP-21201H5.1 SPRN RARRES1 PEDS1-UBE2V1 LRRC37A17P
ZNF570 GGN IGHVII-30-43 RP11-169L17.3 NELFB PFN1P6 HDDC3 F8A1 RP11-347C12.3 UPB1 CRHR1 BNIPL HNRNPA1L3 C1orf159 TIMM17B CCL22 KCNH3 ZSCAN12P1 MBOAT7 ICAM2 FRMPD1 LEAP2 LEMD2 H4C14 PPAN

Down-regulated or lower (250):
GPATCH2, ENPP4, CCDC126, RPGR, ZACN, GALNT5, CENPK, GLUD1P2, IL16, C17orf58, RP11-438J1.1, RABL3, APOA1, PDZK1P1, CCNT1, WDR93, NUDT12, TMEM213, ZNF770, CFAP54, AP002962.1, AC073415.2, RP3-382I10.7, SDAD1P1, PRMT3,
HSFX1, FNDC3A, RPGRIP1, CACNG2, OSGEPL1, C3, NWD1, ZNF556, GJC2, EXPH5, TMEM54, H2BC5, ZNF66, BCL10, RP11-872D17.8, DCAF4L1, DYNC1I1, FAN1, GALK2, ZNF181, TLCD4-RWDD3, MTIF2, RHD, KRABD5, CHRNA9,
GOLGA8H, CRISPLD2, MPHOSPH10, POC1B-GALNT4, PLAG1, GOLGA8K, AC092881.1, RP11-848G14.2, TATDN3, NFIX, RP11-497H16.7, SNX30, BBS9, C1orf167, ZNF790, MTHFD2L, XPNPEP3, SGCD, OXCT1, FASTKD3, FOXL2NB, DPYD, TNRC6B, AC006116.27, AFP,
PDGFRA, HERC2P4, MEIOC, ZNF675, FBXL4, RSAD2, C1QTNF3-AMACR, COL28A1, NAP1L2, SCAND2P, ABCA12, PJVK, LSMEM1, GRM6, BGLAP, CH17-431G21.1, ZNF700, DPY19L1P1, GOLGA2P11, SNURF, NPFFR1, MRPL1, ASB9, RFPL3S, BIRC3,
ARL6, CCDC28A-AS1, THAP6, RLF, HARS2, PPEF1, ADRA2B, XXBAC-BPG246D15.9, MFSD8, PDE4D, FAM9C, PDSS2, DNAAF10, ZNF420, VRK2, SLC2A13, CORT, TMEM236, MKRN2, TMEM45B, BLZF1, USF3, Z97634.3, ZKSCAN8, AL022067.1,
FAM227B, RP11-124L9.1, KIDINS220, ZFYVE16, KCNA7, CASS4, ZNF483, SMIM8, RP11-656G20.1, TSNAX-DISC1, CMTM8, USP13, GPBP1L1, REV3L, AQR, DNAI4, RP11-1365D11.1, CCDC66, ZMYM6, BBIP1, PIAS2, LPXN, ACADM, PLGLB1, WASH4P,
TUT7, DNAJB7, ANGPT2, NPAS2, WDR36, RP5-864K19.6, RIMOC1, RYBP, GDAP2, ZNF799, CBLN2, SYNJ2BP-COX16, DFFBP1, STPG4, ZNF527, FAM76A, RP11-526D8.11, PZP2P, BCHE, PPP5D1P, CCDC62, CLHC1, ZNF85, ARID4A, AP4E1,
ANKRD49, RP11-503N18.5, PRAP1, SGMS1, APOB, C9orf85, NDUFAF4, ZNF730, TMEM267, ARHGAP8, NLK, TMA16, TESC, EXD2, CD226, PRORP, CFAP53, RALGAPA1P1, CCSER2, FAM86B2, NEK1, BLOC1S5-TXNDC5, ZNF223, PLAC8L1, NFXL1,
RRN3P3, VN1R83P, BICRAL, ERBIN, RP11-196G11.1, ARHGAP30, FAM228A, TGS1, PECR, C8orf44-SGK3, RP11-12A20.7, RP11-822E23.6, AC007192.4, SLC30A3, NT5DC1, SLC25A36, AGL, NAT1, AC008522.1, SPMIP5, ELK4, ATAD2B, GCA, SLC9B2, UCN,
C10orf67, KBTBD3, ZNF18, AC079753.4, RGPD5, ALG14, ANGEL2, ZNF557, CATSPERB, PRRC1, RP11-613M10.8, RP5-1021I20.4, DNAAF8, TCAF2, OR7D2, TCEANC, COL4A4, LYG1, PRIM2, CEACAM5, TGIF2-RAB5IF, HESX1, EFCAB10, H3C6, ZNF878

Gene set: Neural Progenitor Lowe Syndrome GSE129310 1
Study: GSE129310
